Organism: Homo sapiens
Source: Harmonizome dataset LINCS L1000 CMAP Signatures of Differentially Expressed Genes for Small Molecules
Set type: small molecule perturbation
Association: gene-small molecule associations by differential expression of gene following small molecule perturbation
Measurement: gene expression by L1000 assay

Increased expression (165):
1060P11.3 ADAM8 ADM ADO AMOTL2 APOLD1 AREG ATF3 BCL3 BHLHE41 BIRC2 BIRC3 BRD8 CADM1 CCL20 CCL4 CCN1 CCN2 CCNL1 CD55 CD83 CDKN1A CHIC2 CITED2 CLK4
CRISPLD2 CSGALNACT1 CXCL1 CXCL2 CXCL3 CXCL8 CYLD CYP1A1 CYP1B1 CYTH1 DDB2 DDX10 DEPP1 DNMBP DUSP1 DUSP14 DUSP6 EDN1 EFNA1 EGFR EGR2 EHD1 ERCC5 EREG F5
FBXO38 FDXR FHL2 FNBP4 FOSL2 G0S2 GABBR2 GADD45A GADD45B GEM GFPT2 GRB14 GRIA2 GTF2H1 H1-2 H2AC6 H2BC12 H2BC12L H2BC21 H2BC4 H2BC5 H2BC6 H2BC7 H4C8 HES1
HOPX HP ICAM1 IER3 IGF1 IGF1R IKBKE IL1A IL1B IL6 INTS6 IRF1 IRS1 IRS2 ITGAM JUN JUNB KCNJ16 KHDRBS1 KLF10 KLF6 KMO KRT7 KYNU LIF
LIMCH1 LIPG LTF MAFB MAFF MMP7 MMP9 MYC NAMPT NEDD9 NELL2 NFIL3 NFKB1 NFKB2 NFKBIA NINJ1 NR4A2 NR4A3 PDE4B PLAU PMAIP1 POMZP3 PPFIBP2 PPP1R15A PSPC1
PTBP2 PTGS2 RELB RGS1 RGS16 RGS2 RIPK2 RND1 RNF167 RSRC2 SAT1 SCYL3 SFTPA2 SFTPB SIRT1 SNAPC1 SNHG32 SOD2 SOX4 SOX9 SRSF7 STX1A TACSTD2 TAF1D TBC1D31
TGIF1 THADA THBS1 TIPARP TKTL1 TNFAIP3 TNIP1 TP53 TUFT1 UBAP1 UBAP2 WSB1 ZC3H12A ZNF140 ZNF274

Decreased expression (116):
ADA, ADIRF, AGPAT5, AIDA, ATP2A2, BACE2, BLCAP, BNIP3L, CA12, CACYBP, CALM1, CALU, CBR3, CCND1, CD99, CDC25A, CDK2AP1, CEACAM1, CKLF, CLCA4, CLIC4, CST3, CTSZ, DICER1, DNAJA1,
DNAJB1, DPYSL2, ECI2, EDEM1, EHBP1L1, EIF2S3, ELOVL5, EMP2, ENDOD1, ENO1, ERLIN1, FAM3C, FASN, FHL1, FKBP1B, GLUD1, GLUD2, GLUL, GNA11, GNAL, GNPTAB, GPNMB, GUK1, HACD3, HAPLN1,
HBB, HOXB7, HPGD, HSP90AA1, HSP90AB1, HSP90B1, HSPA1A, HSPA6, HSPA8, HSPD1, HSPH1, IARS2, IDO1, IFITM1, IMPA2, JCHAIN, LEF1, LIPA, LPGAT1, MAN1A1, MAT2A, ME1, METTL9, MGAT4B, MLEC,
MME, MMP10, MTHFD2, NEK7, NETO2, NID1, OAT, PANK3, PDLIM1, PGK1, PMP22, RAB4A, RCN2, REG3A, RNASE1, SCD, SCGB2A1, SDC2, SEPTIN11, SERPINB3, SFN, SLC16A1, SLC1A5, SLC25A5, SPCS3,
SST, SYPL1, TLCD3A, TMEM47, TMX1, TOX, TRAF5, TSPAN13, TUBA1A, TUBB6, TWF1, UBE2J1, UCHL1, URI1, WSB2, YWHAB

Gene list: BRD-A25687296_EMETINE_PC3_6.0_h_10.0_um
